Irna-Seq Computational Method Assessment GSE60462 1
Homo sapiens, Enrichr library RNAseq Automatic GEO Signatures Human

Study: GSE60462
Set type: genes differentially expressed between conditions of a GEO RNA-seq study

Up-regulated or higher (250):
DCUN1D3, H4C1, TIGD7, OGFRL1, IRF1, GBP2, CASP3, CD34, RNF144B, BTG3, MSC, SLC19A2, NBN, MFSD2A, SGK1, TNF, SELE, IL32, SQSTM1, HS3ST3B1, E2F7, CHST2, CXCL10, PLK2, NCK1,
ZC3H12A, RCAN1, NR4A2, SGMS2, DUSP5, EFNA1, CCL5, BIRC2, TP53BP2, GBP1P1, GEM, CXCL3, DUSP16, PTGER4, PNRC2, ZNF22, NUAK2, INO80D, NMI, HLA-L, BRCA2, VCAM1, CBR3, CX3CL1, NFKBID,
KLHL15, PMAIP1, ETS1, ADM, GBP1, AMPD3, TWIST1, ZBTB2, ID4, BCL3, FOXC2, FOSL1, TLR7, SMAD7, HIC1, SOD2, ATF3, CCL20, CXCL2, CPA2, CTD-2319I12.10, PTGER2, TMEM171, JUNB, PIM1,
TMED10P1, NFKBIE, STK38L, RFFL, ZNF799, HMCN1, ICAM1, CCL2, IER5, MYO1H, TNFAIP3, SIAH1, ZFP36L1, CYP7A1, RARRES1, IFIH1, PHLDA1, MRNIP, TSLP, PPP1R3G, B4GALT1, IL6, TNFAIP6, ZFP36, EFNB2,
TIPARP, OSR2, ASB6, PALM2AKAP2, EAF1, CD55, SLC44A3, CITED1, RND3, ZNF442, CD274, UPP1, REL, HIF1A, ZBTB10, GXYLT1, IER3, DUSP8, CXCL1, TSC22D1, RND1, TNFSF9, NFE2L2, ZC3H12C, FAS,
UBP1, CCDC82, DSE, TPBG, SNAI2, ZNF670, NFKBIZ, AMIGO2, IL18R1, THBS1, GBP3, CCNL1, FIBIN, MAFF, IL1A, PRKCH, RGS3, SNRPA1, UGCG, NINJ1, TNFRSF11B, BCAR3, NFKBIB, TRIM47, NOCT,
KDM2A, BCOR, CXCL8, NRP2, EGR2, WTAP, H3C1, MGAT2, ARSJ, IL1B, POGK, NFKB1, HAND2, DEPP1, CSRNP1, SEPTIN4, REPIN1, CLEC5A, NAMPT, SERPINB2, SLC39A14, PRPF39, DUSP2, PPP1R15A, CH17-264B6.3,
TANK, DNAJB4, TP53, IFIT3, SNAPC1, TRIB1, AC241585.1, LIF, MMP12, KLF10, RP11-140L24.4, TBK1, CD83, CFB, CSF1, AHR, KIF1B, DNAJC27, RASSF5, GCH1, CACFD1, TIFA, FILIP1L, PTX3, CXCL6,
ANKRD28, GTF2H2C_2, NFKB2, BAG5, ZBTB5, STC2, RBM43, ATP2B1, RIPK2, ZNF697, USPL1, SHROOM3, TNFAIP2, MAP3K8, ZFX, SERPINE1, PNRC1, CYP1B1, DAXX, TYW5, MOB3C, FBXL3, TP53INP2, ADAMTS4, TMEM47,
EGR3, JUN, EREG, PLK3, SDC4, PTGS2, TNFRSF10B, ETS2, SLC35G1, PCDH9, ZNF260, RELB, IFNGR2, PLEKHA1, PPP1R15B, IRGQ, FAM110A, OSER1, BIRC3, CNN1, IBSP, NAMPTP1, CCN4, NFKBIA, ZNF267

Down-regulated or lower (249):
VDAC1P8 ZNF232 TIGD2 AGAP5 TIRAP RGS2 ZNF253 HOXA6 TADA2A TPM3P9 PRRT3 ZBTB7B ZNF225 ZNF564 THAP3 SIX4 AL135745.1 OSGIN1 ZNF425 FANCF SLC5A10 ZNF398 TG ZNF8 SLC25A19
MYLIP TUBA8 PDK4 TP53INP1 RTL10 DDI2 ZKSCAN2 HSPD1P11 FRAT2 HEXIM1 PPP1R3D GAN ANGPTL4 FBXL8 NR1D1 SLC22A5 ZNF503 ZNF419 KIF18B ZNF557 ZNF174 PHOSPHO2 ZNF836 ZNF57 CTC-559E9.6
TSC22D3 ZNF570 MARVELD3 ZNF107 ACOT6 LIAT1 ZNF844 MAFB RP11-834C11.7 SPATA24 ZNF813 DUSP6 ZSCAN21 ZCCHC3 SLC3A1 HOXA9 CEP72 CMAHP SALL4P1 WDCP ZKSCAN4 RP11-574K11.31 DYSF ZNF625 PLD6
LSM11 KIAA0408 ZNF761 MAPK7 PPP1R3E AMT ZBTB43 SLC19A4P RP11-1212A22.4 BORCS6 PKDCC ZNF180 CCT6A3P THYN1 ACTL10 ALKBH4 ARRDC3 LRP5L ADAMTS15 PPIHP1 HROB WDR53 RP11-378G13.2 MSL1 PPIE
ZNF703 PRSS23 AC026248.1 PODXL AC127070.1 AC008810.1 WDR73 ZNF616 CCDC78 ZNF284 ZNF2 RPL4P5 KCNE4 ZNF716 SLX1B LIME1 ZNF276 RPL6P27 HTR7P1 CTD-2369P2.12 HOXA3 IRS1 ZSCAN32 PPP1R3B LRR1
PCDHAC1 TNFRSF25 PAQR8 RP11-497H16.5 ZNF329 ZNF658 H4C12 RPUSD2 ZNF555 RPL3P4 TMEM179 ZNF852 ZNF287 KRT8P12 DDIT3 ZNF615 INHBB BCL11A ZNF137P NHLH1 ID1 TXNIP ZNF92 HLA-DMB CCDC142
PDP1 RPSAP9 TOB1 FAM217B BLOC1S3 ZNF48 HHEX ZNF595 ZBTB46 ZNF331 ZNF224 ZNF43 CSPG4P5 BRPF1 PALB2 PDE4D PARS2 POU5F1 ZNF420 MYC RFESD ZNF700 CD99P1 PHF12 WDR5B
ZNF430 FZD8 ZNF184 ARPC4-TTLL3 FSD1L ZNF507 ARID3B PSPN GDNF RAB30 LRRC46 PCF11 LRIG2 PLCXD2 RP11-136C24.3 ZNF234 RP11-108O10.8 SSTR3 ZNF574 ZNF311 CHIA XKR8 OR51E2 RP11-350J20.9 TMEM273
ZNF572 PRMT2IP MCM9 NBPF1 CDC50B ZNF20 RP11-734J24.1 COMMD3-BMI1 C8orf58 GATA3 RP11-244H3.4 ARHGEF33 ZNF16 PCDHB10 CCT6A2P AC241377.1 SCYL3 ZNF845 GALNT4 SNAI1 SSR4P1 CITED2 PDIK1L ARL2-SNX15 ING1
NBPF20 ZNF283 ZNF350 ZNF654 SERTAD3 RBAK TIGD5 ZNF8-ERVK3-1 ZNF256 HOXA1 ZNF227 FSD2 ZNF582 ZNF542P KDM3A AC002310.11 ZNF396 POLR2J3 OSR1 OGG1 ZNF235 ZNF786 AVPI1 HAS2
